Organism: Mus musculus
Source: Enrichr library HDSigDB Mouse 2021
Set type: gene signatures collected for Huntington's disease research
Resource: https://www.hdinhd.org/

Genes (57):
- Acat2 (acetyl-Coenzyme A acetyltransferase 2)
- Acsl3 (acyl-CoA synthetase long-chain family member 3)
- Acss2 (acyl-CoA synthetase short-chain family member 2)
- Aldoc (aldolase C, fructose-bisphosphate)
- Atp6v0d2 (ATPase, H+ transporting, lysosomal V0 subunit D2)
- Cdkl2 (cyclin dependent kinase like 2)
- Cetn2 (centrin 2)
- Clec11a (C-type lectin domain family 11, member a)
- Csrp3 (cysteine and glycine-rich protein 3)
- Cyp2r1 (cytochrome P450, family 2, subfamily r, polypeptide 1)
- Dhcr24 (24-dehydrocholesterol reductase)
- Dhcr7 (7-dehydrocholesterol reductase)
- Dock6 (dedicator of cytokinesis 6)
- Eaf2 (ELL associated factor 2)
- Echdc1 (enoyl Coenzyme A hydratase domain containing 1)
- Erg28 (ergosterol biosynthesis 28)
- Fdft1 (farnesyl diphosphate farnesyl transferase 1)
- Fdps (farnesyl diphosphate synthetase)
- Fmn1 (formin 1)
- Fras1 (Fraser extracellular matrix complex subunit 1)
- Gask1a (golgi associated kinase 1A)
- Gng10 (guanine nucleotide binding protein (G protein), gamma 10)
- Haus7 (HAUS augmin-like complex, subunit 7)
- Hmgcr (3-hydroxy-3-methylglutaryl-Coenzyme A reductase)
- Hoga1 (4-hydroxy-2-oxoglutarate aldolase 1)
- Hsd17b7 (hydroxysteroid (17-beta) dehydrogenase 7)
- Idh1 (isocitrate dehydrogenase 1 (NADP+), soluble)
- Idi1-ps1 (isopentenyl-diphosphate delta isomerase, pseudogene 1)
- Lmntd2 (lamin tail domain containing 2)
- Lss (lanosterol synthase)
- Mfsd12 (major facilitator superfamily domain containing 12)
- Mmab (methylmalonic aciduria (cobalamin deficiency) cblB type homolog (human))
- Mr1 (major histocompatibility complex, class I-related)
- Msmo1 (methylsterol monoxygenase 1)
- Mvd (mevalonate (diphospho) decarboxylase)
- Mvk (mevalonate kinase)
- Myo5b (myosin VB)
- Nsdhl (NAD(P) dependent steroid dehydrogenase-like)
- Olfml1 (olfactomedin-like 1)
- Pcsk9 (proprotein convertase subtilisin/kexin type 9)
- Pgd (phosphogluconate dehydrogenase)
- Pla2g4f (phospholipase A2, group IVF)
- Plaat3 (phospholipase A and acyltransferase 3)
- Pmvk (phosphomevalonate kinase)
- Pold2 (polymerase (DNA directed), delta 2, regulatory subunit)
- Proz (protein Z, vitamin K-dependent plasma glycoprotein)
- Pstpip2 (proline-serine-threonine phosphatase-interacting protein 2)
- Ralgps1 (Ral GEF with PH domain and SH3 binding motif 1)
- Rdh11 (retinol dehydrogenase 11)
- Sc5d (sterol-C5-desaturase)
- Scpep1 (serine carboxypeptidase 1)
- Sgsm1 (small G protein signaling modulator 1)
- Sorl1 (sortilin-related receptor, LDLR class A repeats-containing)
- Spata24 (spermatogenesis associated 24)
- Sqle (squalene epoxidase)
- Srebf2 (sterol regulatory element binding factor 2)
- Tm7sf2 (transmembrane 7 superfamily member 2)

Set: Liver RNA M46 Module (Brown4) PMID26900923
Study: PMID:26900923
